Diclofenac-3.5 mg/kg in Corn Oil-Rat-Liver-3d
Rattus norvegicus, Enrichr library DrugMatrix

Set type: genes differentially expressed in rat or human cells and tissues after a compound
Resource: https://ntp.niehs.nih.gov/drugmatrix/

Up-regulated or higher (330):
A2m, Abcd3, Abhd14b, Acaa1b, Acad8, Acadl, Acadm, Acadvl, Acox2, Acp2, Acsl4, Adipor2, Adtrp, Afg3l2, Ahcy, Akr1d1, Akr7a3, Alad, Alas2, Alb, Anapc5, Apcs, Apoa2, Apoa5, Asns,
Tat, Atp5mc3, Atp5pb, Baat, Babam2, Banf1, Bola1, Bri3, Bsg, C18h18orf32, C9, Camk1, Canx, Cavin3, Ccdc47, Cd14, Cd302, Cd63, Cd99l2, Cdc42, Cdh17, Cdk1, Cdo1, Cebpa, Cela1,
Ces1c, Cib2, Cisd1, Cldn3, Clk4, Cmpk1, Col18a1, Col4a1, Cope, Copz1, Cox19, Cp, Cpn1, Cpne3, Cpq, Cpt1a, Creg1, Crem, Crym, Csad, Csde1, Ctsc, Ctsf, Cycs, Cyp17a1,
Cyp2c11, Cyp2c22, Dcxr, Ddc, Dio1, Dmgdh, Uox, Dpys, Dram2, Dus1l, Echs1, Eif2b4, Eif4ebp1, Eln, Emc10, Enc1, Enpp2, Ephx1, Erp29, Exosc4, F5, Fam98a, Fbrsl1, Fkbp11, Fkbp1a,
Flna, Fmo1, Fzd5, Gadd45gip1, Gamt, Gars1, Gc, Gck, Gda, Gemin6, Glyatl2, Gnmt, Golga7, Grpel1, Gsta2, Gstm1, Gstt3, Guk1, H1f0, Haao, Hadh, Hao2, Herpud1, Hnrnpa1, Hnrnpk,
Hp, Hpn, HSD3B, Hsd3b7, Hspa8, Hspb8, Hspe1, Iars1, Idi1, Insig2, Ipo7, Isyna1, Itih3, Itpa, Ivns1abp, Kansl1l, Kansl2, Klf9, Pnp, Klkb1, Kynu, Lamp1, Lamtor2, Lcat, Ldha,
Ldhal1, LOC100912041, Macrod1, Macroh2a1, Mal2, Mat1a, Mbd3, Mbl1, Mdfic, Med25, Mgst1, Micos10, Minpp1, Mpc1, Mpst, Mrfap1, Mrpl16, Mrpl17, Mrpl28, Mrps11, Mrps24, Mrps25, Mrps33, Mrps7, Msmo1,
Msrb1, Mtarc2, Mtch2, Myadm, Naxd, Naxe, Ncln, Ndufa10l1, Ndufa5, Ndufb10, Ndufb11, Nedd4, Nedd8, Nipsnap1, Npm1, Nr0b2, Nr1h4, Nr1i2, Nrbp2, Nupr1, Osbpl9, P4hb, Parl, Pawr, Pbld1,
Pccb, Pck1, Pdia3, Pdia4, Pdlim1, Pemt, Pfkfb1, Pgam1, Pgrmc1, Phb2, Phlda3, Pitpnb, Pkig, Pklr, Plekhf1, Plg, Pmpca, Pmvk, Pnpla2, Polr2i, Pon1, Ppp1cc, Prdx4, Proc, Psma6,
Psmb7, Psmc2, Psmd11, Psmd6, Psmg1, Pttg1ip, Rab11a, Rab29, Rack1, Rarres2, Rbis, Rbp1, Reln, RGD1563521, RGD1564906, Rnf10, Rnf8, Rpl12, Rpl39, Rpl6, Rps10, Rps19, Sar1b, Sars1, Sc5d,
Sccpdh, Sec22b, Selenof, Selenow, Sephs2, Serp1, Serpina10, Serpina3n, Shmt2, Slc10a1, Slc17a5, Slc22a7, Slc25a10, Slc25a20, Slc25a25, Slc25a33, Slc27a2, Slc2a2, Slc37a4, Slc38a2, Slc3a2, Slc66a2, Slc6a13, Slco1a1, Sod1,
Sparc, Spp2, Srm, St3gal6, Stap2, Stard10, Stat2, Stbd1, Stmp1, Stradb, Sub1, Sumo3, Swi5, Tbca, Tent2, Timm13, Timm23, Timm8a1, Tmed10, Tmed7, Tmem14c, Tmem256, Tmem97, Tmpo, Tmt1a,
Tob2, Tpm4, Tpp1, Tprg1l, Tram1, Trim28, Trir, Tsku, Tst, Ttc1, Tubb4b, Txn1, Txnip, Ube2g2, Ubqln4, Ugdh, Ugt2b15, Urod, Use1, Vdac2, Vnn1, Vps25, Vps29, Xylb, Yipf1,
Yipf5, Yme1l1, Yrdc, Zfp354a, Zfx

Down-regulated or lower (270):
Echdc2 Oaf Cxcl12 Slc19a2 Dpp4 Lipc Rps11 Kcna2 Nit2 Grhpr Slpi LOC120102456 Gckr Manf Csrp1 Clu Katnbl1 Tmem248 Gsta3 Ndufs2 Gk Vegfa Ei24 Ttn Tacr1
Hsd17b10 Myd88 Aadac Fabp1 Decr1 Acaa2 Tpsb2 Cyp2c6 C4bpb Abcc6 Vps51 Maob Sypl1 Cdc50a Cyp3a18 Sult1a1 Lgals8 Serping1 Tspan31 Plbd2 Dstn Emc3 C3 Itih4 Cox5a
Cmbl Etfb Cmc1 Tuba1b Khk Cxxc5 Eif3h Aldh3a2 Hibadh Map2k5 Aox1 LOC120101643 Id3 Cltc Acsl1 Vdac3 Pacc1 Hspa5 Pcca Vtn Cd74 Fads1 Ugp2 Mgat3 Smad5
Hsbp1 Asgr2 Ran Glul Ndufb8 Psmd2 Ca3 Adh4 Plbd1 Rpl23 Popdc2 Cfi Rpl32 Sdhd Ehhadh Hsd17b12 Kdelr2 Ttc13 Uso1 Puf60 Tmem205 Mtarc1 Rab5if Slco2b1 Ybx3
Pgap6 Avpr1a Prkd3 Bach1 Gbe1 Fbp1 Ndufaf8 Serpind1 Cyp1a2 Sec23b Ece1 Slc22a18 Uqcrc2 Mrps5 C1qa Pgk1 Lrp1 Retsat Rad23b Snw1 Rpsa Arf4 Prph Cyp4f6 Jun
Atp5f1c Fam120a Asic3 Chpt1 Rida Atp5po Eef1b2 Cbs Cyp3a23-3a1 Azgp1 Akr1c14 Os9 Ivd Park7 Pnrc1 Ang Atp5f1a Serf2 Cyp7a1 Rbm8a Lamtor4 Rnf130 Fmo3 Nlgn2 Adora3
Uqcrh Depp1 G0s2 Gabarap Bcap31 Fabp7 Hrg Coa5 Pigr Irak1 Aadat Cox7b G6pc1 Psmb3 Tpt1 Enpp3 Acox1 Nme2 Rps6 Pon2 Fgb Mif Rpl29 Nrep Pxmp2
Pts Pah Stac3 Lman1 Cyp2f4 Rrp7a Dpyd Glod5 Apoc1 Pcbp1 Mrps16 Perp Icam1 Tmem150a Atp5mf Ibsp Dnajc3 Gjb1 Adh1c Cideb Kmo Osgin1 Wfdc2 Mrpl41 Eci3
Isca2 Tsc22d1 As3mt Gls2 Cyp2e1 Ssr1 Abtb2 Zfp36l1 Fetub Vkorc1 Cdh1 Hmga2 Orm1 Rps20 Ninj1 Prodh2 Fbxw5 Gne Amfr Ppp4r3a Slc25a3 Aldh6a1 Srd5a1 Rps3a Bckdhb
Cisd3 RGD1561181 Auh Ghdc Sult1e1 Hsd17b2 Ndufa3 Aif1 Dgat2 Prdx1 Nr1h3 Adhfe1 Ssr3 Upb1 Mrps35 Pecr Nit1 Comt Hprt1 Suclg1 Sult2a1 Serpina3m Agt Sert1 Abcb11
Kank1 Atp5mc1 Mrpl32 Cth Rps15 Rps8 Sdc2 Cops9 Lypla1 Ccl6 Lyplal1 Rps17 Nfe2l2 Eef1g Pabir1 Esd Rnase4 Btg2 Rpl10 CES5
